Set: CPC020 HT29 6H-BRD-K78373679-10.0
Species: Homo sapiens
Database: Enrichr library LINCS L1000 Chem Pert
Set type: genes differentially expressed after treatment with a drug or compound
Resource: https://clue.io/

Up-regulated or higher (35):
- ADH5 (alcohol dehydrogenase 5 (class III), chi polypeptide)
- ANKRD12 (ankyrin repeat domain 12)
- API5 (apoptosis inhibitor 5)
- BRWD1 (bromodomain and WD repeat domain containing 1)
- CASP1 (caspase 1)
- CCKAR (cholecystokinin A receptor)
- CEP68 (centrosomal protein 68)
- CLU (clusterin)
- CMAS (cytidine monophosphate N-acetylneuraminic acid synthetase)
- CRBN (cereblon)
- CUL9 (cullin 9)
- DOCK6 (dedicator of cytokinesis 6)
- ENSA (endosulfine alpha)
- EP300 (EP300 lysine acetyltransferase)
- ERLIN1 (ER lipid raft associated 1)
- ITCH (itchy E3 ubiquitin protein ligase)
- KCND3 (potassium voltage-gated channel subfamily D member 3)
- KCNK5 (potassium two pore domain channel subfamily K member 5)
- MIA2 (MIA SH3 domain ER export factor 2)
- NALF2 (NALCN channel auxiliary factor 2)
- NPEPL1 (aminopeptidase like 1)
- NPHS1 (NPHS1 adhesion molecule, nephrin)
- NPR2 (natriuretic peptide receptor 2)
- NR0B1 (nuclear receptor subfamily 0 group B member 1)
- NR0B2 (nuclear receptor subfamily 0 group B member 2)
- NR3C1 (nuclear receptor subfamily 3 group C member 1)
- OGT (O-linked N-acetylglucosamine (GlcNAc) transferase)
- OLFML2B (olfactomedin like 2B)
- PKIG (cAMP-dependent protein kinase inhibitor gamma)
- RARB (retinoic acid receptor beta)
- REEP4 (receptor accessory protein 4)
- SERPINA6 (serpin family A member 6)
- SLC27A3 (solute carrier family 27 member 3)
- STAMBP (STAM binding protein)
- TBX10 (T-box transcription factor 10)

Down-regulated or lower (29):
- ACSBG1 (acyl-CoA synthetase bubblegum family member 1)
- AK2 (adenylate kinase 2)
- AMDHD2 (amidohydrolase domain containing 2)
- APOC1 (apolipoprotein C1)
- ARHGAP25 (Rho GTPase activating protein 25)
- ARNT2 (aryl hydrocarbon receptor nuclear translocator 2)
- BLCAP (BLCAP apoptosis inducing factor)
- BLNK (B cell linker)
- BLOC1S1 (biogenesis of lysosomal organelles complex 1 subunit 1)
- C2 (complement C2)
- CALM1 (calmodulin 1)
- CCL18 (C-C motif chemokine ligand 18)
- CD7 (CD7 molecule)
- CLN5 (CLN5 lysosomal BMP synthase)
- CLPP (caseinolytic mitochondrial matrix peptidase proteolytic subunit)
- COMT (catechol-O-methyltransferase)
- CRYZ (crystallin zeta)
- DHX38 (DEAH-box helicase 38)
- ERBB3 (erb-b2 receptor tyrosine kinase 3)
- FAM184A (family with sequence similarity 184 member A)
- GABRA4 (gamma-aminobutyric acid type A receptor subunit alpha4)
- GATA3 (GATA binding protein 3)
- GTF2IRD1 (GTF2I repeat domain containing 1)
- HEMK1 (HemK methyltransferase 1, mitochondrial release factors N(5)-glutamine)
- HESX1 (HESX homeobox 1)
- IPO13 (importin 13)
- NOS3 (nitric oxide synthase 3)
- RPIA (ribose 5-phosphate isomerase A)
- SKP1 (S-phase kinase associated protein 1)
